Gene set: BRD-K63111122
Species: Homo sapiens
Database: Harmonizome dataset LINCS L1000 CMAP Chemical Perturbation Consensus Signatures
Set type: small molecule perturbation
Association: gene-small molecule associations by differential expression of gene following small molecule perturbation
Measurement: gene expression by L1000 assay

Increased expression (200):
SEM1, GADD45B, KIT, MYOZ1, SELENOW, DDR1, ACTN2, OSBPL9, SPARC, BPHL, IFITM1, ACTA1, HDAC5, NR1H2, IFITM3, CHPF, MFGE8, CRLF1, OSTF1, PITPNM1, DEPP1, GUK1, FFAR3, FTL, NDUFS1,
ACTN3, ANXA6, ZFPL1, REEP5, PCSK2, SRPK3, JAM3, FBN1, TNNC2, CDKN2D, MYL12A, RRAS, SNAI1, GNG7, EIF2S2, UAP1, CORO1A, MAG, HDAC2, GLO1, HBP1, PDIA4, AP3S1, SERPINI1, SLN,
SNN, ESD, PREP, HSP90B1, DOK2, RPL9, CDK2AP2, NTAN1, ISOC2, TPM3, PTCRA, SLC28A3, B4GALT1, RARA, IL4R, OLFML3, TRPM4, TNNI1, COX7A2L, MYL11, CDKN1C, MAL, PJA2, HOXA4, EMILIN1,
SLC9D1, CLEC2B, KLF3, TNNC1, PER1, GRAP, ADAMTS7, ZNRD2, CALY, PYGM, TP53BP2, OSBPL1A, COPB1, ELL2, NFIL3, SH3BGR, ART1, SIRT2, APOBEC3B, MYOT, RAB40C, VAMP7, HLA-E, CAB39, DDX50,
PINLYP, MVD, JUNB, TMBIM1, POLDIP2, RENBP, RER1, UBE2B, SERINC1, FNTA, KLHL24, TMED7, GRIK5, TTN, OSBPL8, DHCR7, CRELD1, HSPE1, YIF1A, CCNG1, HSPB1, MCUB, CALR, SLC43A1, ERP44,
RGS2, HSD17B12, IVNS1ABP, MYOZ2, MON1B, STMN4, SPSB1, PPP2CA, TTR, SERPINF1, PPP1CA, AAMP, NDEL1, MCM2, CDC37L1, ISG15, EFHD1, DNAJB9, NDUFA7, ICAM4, MYL9, ACOT8, PHF11, MICA, AGPAT1,
GDF2, ACTC1, CRELD2, SSUH2, GADD45G, LMBRD1, PMM1, PLD3, PLAG1, CFAP20, SULT2A1, CSRP3, EVX1, SERPINE1, COL5A1, KCNE4, TOP6BL, TSPAN14, DDOST, NAB2, GPX3, NCF1C, MYH3, DYNC1I2, ERF,
HSPA2, SH3YL1, ATP1A1, FEZ1, NPPA, FCGRT, CKM, PTPRCAP, CUL2, PLD2, SLC6A15, PCDHB11, MFAP2, SPG21, NFE2L1, OSER1, CD46, FPR1, HEBP2, SH3BP1, MYL2, MOG, LLGL1, KDSR, STMN3

Decreased expression (323):
ZNF180 SLC16A6 C10orf88 FGF4 MID1 INTS9 PTPN18 DEPDC5 IKBKB ZNF562 CDCP1 BAG5 ARIH2 QTRT2 GOSR1 RBL1 CYLC2 ZNF112 RPL13P5 TSN ERCC3 HDAC4 DNAJC16 DNMT3L SIRT7
NOVA1 NR2F1 RBM41 OR1E1 ZBTB24 DUSP4 FHIP2B ZNF45 CNTN1 GOLGA1 GEMIN4 PLSCR2 IL13RA1 AKT1 SETD4 ZNF268 EOGT MDC1 LYZL6 GON4L SFMBT1 ZNF35 CITED1 TUBGCP5 MTCL1
ZMYM1 KRTAP2-4 ZSCAN32 QRICH1 C2orf42 ZNF484 SORCS3 HERC2 BDNF CYP2U1 E2F3 NOTCH2 NHLRC2 BCOR ETV1 GRM6 MAN2B1 NETO2 EXOG ACTR8 UBA7 SFPQ RALGAPB TRAF3 NDNF
OR7A17 CDC7 LCMT2 HLA-DRB6 TTC12 PATZ1 SH2D4A ADAM3A NEK4 TAS2R4 FPGT C6orf47 HOXA10 REEP4 LEP TRAPPC13 SLC61A1 KIR3DL1 PARP1 CDC14B AIPL1 MME BCAN KIF18B EXOSC2
MYBL1 ZNF587 ZC3H4 RNF216 CTSW EPN2 TOE1 ZNF764 TMEM177 MCM3AP IPPK SPECC1L ZNF107 SRRT MAU2 TRIM9 ZNF500 DNAJB12 ARHGAP11A IPO9 NME1 DDX52 RBM8A GSTT2 CCDC82
GDAP2 TRAPPC2 TP63 CSNK1D MTNAP1 CCDC57 FAM204A AKAP10 ZPBP PLA2R1 KRTAP1-3 MAT2A PLEKHA5 RNPS1 ZNF623 GRIA4 USP12P1 SIPA1L1 ANKEF1 SLTM FAT1 ZBTB3 G6PC2 NOP14 CETN1
DENND1B TXNRD2 ZNF510 RFNG ZNF236 SLC5A4 IQCH ZBED5 LRCH3 NOTCH2NLA HNRNPH1 SPTLC3 CCDC121 ZNF711 KCNJ3 ZBTB20 MAP3K20 ABCG2 ST8SIA1 ENTR1 IGSF9B LARP4B ESR1 DGCR8 GGTLC1
GTPBP3 GGA2 FSCN3 TRAIP HERC3 TUBGCP3 SFXN1 PRF1 ZNF287 NUP43 KCTD9 HNRNPD DHX30 MTMR1 CTAGE1 UBQLN3 SOCS6 NLGN1 SPATA7 GINS3 SEZ6L ZBTB40 GTSE1 PFAS SBSPON
APPL1 ZNF221 LYN CRTC3 RPGRIP1 STARD7 MRM2 AGO1 RBBP7 HELLS B3GALT5 VPS33B SHCBP1L COQ7 POM121L9P RNF186 CSTF1 ZNF816 CNTN5 GTF3C1 SLC6A2 POGLUT1 METTL1 CLOCK ZP2
TNFRSF10B PRPS1L1 NDUFB2-AS1 RFPL3 TMEM147-AS1 ZCCHC4 TLE2 FANCI SHCBP1 PYHIN1 CYBC1 ACTR3B IL20RA ZNF23 SCRN3 PTCH1 ZNF702P MTCL2 KRT35 ADGRG6 DLG5 GPR161 CEP112 IKZF2 TTI1
GTPBP10 KRT85 THAP10 KRT15 TAF5L SRGAP3 EN2 RABEP2 TCEAL1 CASP6 SUV39H2 ABHD14A ARHGEF12 NGLY1 EPPIN KLHL20 KIAA0753 ZNF492 GCNT3 KRT84 GRIN2B GGT1 PALB2 TBL1X THNSL1
PAXIP1 MCM7 MYO7B NUP210 VPS9D1 B3GAT1 DUS2 ZNF248 UBQLN2 PLEKHS1 ARSJ MTOR RRM1 KIF5C PER3 GNAL WWC1 KCNV2 CDH7 PIWIL2 BUB3 SPATA20 NRIP2 TSGA10 SEMA6A
IP6K1 ADAM29 SUGP1 TTC31 PRRC2B ADAM22 KCND3 MED31 GAPDHS KIF24 NFYC MBTPS2 CLEC4E RAE1 DENND5B SPINK5 PPBPP2 KPNA1 PTBP1 FAM168A MTG1 COQ4 FAM135A
